Organism: Homo sapiens
Source: Enrichr library Table Mining of CRISPR Studies
Set type: hits from tables of published CRISPR screens

Genes (9):
- ADGRV1 (adhesion G protein-coupled receptor V1)
- MAP3K4 (mitogen-activated protein kinase kinase kinase 4)
- NIFK (nucleolar protein interacting with the FHA domain of MKI67)
- PEX26 (peroxisomal biogenesis factor 26)
- PPP4R2 (protein phosphatase 4 regulatory subunit 2)
- SRL (sarcalumenin)
- TTLL12 (tubulin tyrosine ligase like 12)
- TXNRD2 (thioredoxin reductase 2)
- ZCCHC7 (zinc finger CCHC-type containing 7)

Set: Ttt polymorphisms bh additive dominant, PMC6542042 (Table1)
Study: PMC6542042
